SB 699551
Homo sapiens, Harmonizome dataset DeepCoverMOA Drug Mechanisms of Action

Link: https://pubchem.ncbi.nlm.nih.gov/compound/11983346
Set type: drug perturbation
Association: gene-small molecule associations by differential expression of gene following small molecule perturbation
Measurement: protein expression by mass spectrometry

High expression (100):
- APOB (apolipoprotein B)
- PAH (phenylalanine hydroxylase)
- HMGCS1 (3-hydroxy-3-methylglutaryl-CoA synthase 1)
- FDFT1 (farnesyl-diphosphate farnesyltransferase 1)
- NDFIP1 (Nedd4 family interacting protein 1)
- SCD (stearoyl-CoA desaturase)
- HMGCR (3-hydroxy-3-methylglutaryl-CoA reductase)
- MSMO1 (methylsterol monooxygenase 1)
- IDI1 (isopentenyl-diphosphate delta isomerase 1)
- PCSK9 (proprotein convertase subtilisin/kexin type 9)
- SQLE (squalene epoxidase)
- PTMA (prothymosin alpha)
- PPP3R1 (protein phosphatase 3 regulatory subunit B, alpha)
- FGFBP1 (fibroblast growth factor binding protein 1)
- MVK (mevalonate kinase)
- NCOA4 (nuclear receptor coactivator 4)
- S100A11 (S100 calcium binding protein A11)
- INPP5J (inositol polyphosphate-5-phosphatase J)
- TAX1BP1 (Tax1 binding protein 1)
- S100A4 (S100 calcium binding protein A4)
- LAPTM4A (lysosomal protein transmembrane 4 alpha)
- CYP51A1 (cytochrome P450 family 51 subfamily A member 1)
- PTMS (parathymosin)
- DHCR24 (24-dehydrocholesterol reductase)
- DHCR7 (7-dehydrocholesterol reductase)
- LPIN1 (lipin 1)
- ACSS2 (acyl-CoA synthetase short chain family member 2)
- SKA3 (spindle and kinetochore associated complex subunit 3)
- CNPY2 (canopy FGF signaling regulator 2)
- HSD17B7 (hydroxysteroid 17-beta dehydrogenase 7)
- TMEM59 (transmembrane protein 59)
- LSS (lanosterol synthase)
- IFNGR1 (interferon gamma receptor 1)
- CDC34 (cell division cycle 34, ubiquitin conjugating enzyme)
- ACAT2 (acetyl-CoA acetyltransferase 2)
- HGFAC (HGF activator)
- FADS1 (fatty acid desaturase 1)
- LDLR (low density lipoprotein receptor)
- NBR1 (NBR1 autophagy cargo receptor)
- MAP1LC3B2 (microtubule associated protein 1 light chain 3 beta 2)
- ARL2BP (ARF like GTPase 2 binding protein)
- SC5D (sterol-C5-desaturase)
- RCN2 (reticulocalbin 2)
- SPINT2 (serine peptidase inhibitor, Kunitz type 2)
- ERG28 (ergosterol biosynthesis 28 homolog)
- CALCOCO2 (calcium binding and coiled-coil domain 2)
- RCN1 (reticulocalbin 1)
- CLNS1A (chloride nucleotide-sensitive channel 1A)
- ATG3 (autophagy related 3)
- NES (nestin)
- ABHD3 (abhydrolase domain containing 3, phospholipase)
- GINS4 (GINS complex subunit 4)
- BIRC5 (baculoviral IAP repeat containing 5)
- RNF149 (ring finger protein 149)
- HPCAL1 (hippocalcin like 1)
- SREBF2 (sterol regulatory element binding transcription factor 2)
- NPM3 (nucleophosmin/nucleoplasmin 3)
- RWDD1 (RWD domain containing 1)
- OSTF1 (osteoclast stimulating factor 1)
- FDPS (farnesyl diphosphate synthase)
- AAGAB (alpha and gamma adaptin binding protein)
- ITM2B (integral membrane protein 2B)
- DERPC (DERPC proline and glycine rich nuclear protein)
- GTSF1 (gametocyte specific factor 1)
- MAGEA2 (MAGE family member A2)
- TSR2 (TSR2 ribosome maturation factor)
- TYRO3 (TYRO3 protein tyrosine kinase)
- FGFR4 (fibroblast growth factor receptor 4)
- NAP1L1 (nucleosome assembly protein 1 like 1)
- PIP (prolactin induced protein)
- FASN (fatty acid synthase)
- PSME1 (proteasome activator subunit 1)
- TMEM200A (transmembrane protein 200A)
- GINM1 (glycosylated integral membrane protein 1)
- STAM (signal transducing adaptor molecule)
- ARMCX5 (armadillo repeat containing X-linked 5)
- ABHD2 (abhydrolase domain containing 2, acylglycerol lipase)
- NASP (nuclear autoantigenic sperm protein)
- CYBA (cytochrome b-245 alpha chain)
- ZWINT (ZW10 interacting kinetochore protein)
- TAGLN2 (transgelin 2)
- PPP1R2 (protein phosphatase 1 regulatory inhibitor subunit 2)
- PAIP2 (poly(A) binding protein interacting protein 2)
- TPM2 (tropomyosin 2)
- ZNF428 (zinc finger protein 428)
- TNFRSF21 (TNF receptor superfamily member 21)
- MYRF (myelin regulatory factor)
- SYAP1 (synapse associated protein 1)
- ARHGEF35 (Rho guanine nucleotide exchange factor 35)
- CALU (calumenin)
- NPC2 (NPC intracellular cholesterol transporter 2)
- APLP2 (amyloid beta precursor like protein 2)
- UBE2C (ubiquitin conjugating enzyme E2 C)
- ACLY (ATP citrate lyase)
- ACACA (acetyl-CoA carboxylase alpha)
- MED8 (mediator complex subunit 8)
- TNFRSF10D (TNF receptor superfamily member 10d)
- MDM4 (MDM4 regulator of p53)
- SQSTM1 (sequestosome 1)
- PPP1R13B (protein phosphatase 1 regulatory subunit 13B)

Low expression (100):
COL14A1, ASAH1, TGFB1I1, MCOLN1, NIPA2, LTBR, F13A1, ALDOB, BHMT, NR4A2, CLN5, RPGR, ALDH1L2, RASAL1, SLC38A7, MYO3A, MRPL33, RXRG, MCFD2, MLH3, PLEK, CPN1, HMGN3, C1QTNF3, SMPD2,
ZMAT3, ZNF524, PPIE, RABAC1, PER2, CTDNEP1, DCAF5, MT1X, LIPT1, SUV39H2, ZNF317, PLIN2, SLC35C1, PLEC, TOMM7, RPS29, DPY19L2, HBA1, MARCKS, NAAA, FOSB, MRPL57, BRD3, CRIPT, HECW2,
ALDH1L1, FAM120C, TMEM219, UROS, COQ2, PIGW, FBXL4, TSPAN4, GDF15, SEMA3B, FBXW2, PTDSS1, SOCS2, ACAP3, FCF1, TLCD4, FASTK, ZNF692, THBS1, PON3, CD22, RGS19, SLC7A2, SLC39A7, COL1A1,
XPR1, DCUN1D5, H2AZ1, HIVEP2, FGA, PDCD4, DAP, CLK4, HYKK, GDAP1, SURF1, PPP1R12B, PDSS1, EEF1AKMT2, USP48, RCBTB1, LPGAT1, SPATA2L, ZXDB, CERS2, NIPA1, ZBTB44, GMPR, AASDH, CYP24A1
